Organism: Homo sapiens
Source: Enrichr library Sciplex Drug Perturbation Signatures 2025
Set type: genes differentially expressed after treatment with a drug or compound
Resource: https://jaspar.elixir.no/

Up-regulated or higher (500):
AAK1, ABCC2, ABCC4, ABCD3, ABHD3, ACTN4, ADAM9, ADCY9, ADGRG6, AFG2A, AFMID, AFTPH, AGFG1, AGPAT5, AGR2, AHCY, AKAP12, AKAP8L, AKAP9, AKR1C1, ALDH3A2, ALDH3B1, AMIGO2, ANKRD28, ANKS1B,
ANXA1, AP2A2, APTX, ARHGAP21, ARHGAP42, ARID1A, ARIH2, ARRB1, ASAP1, ASAP2, ASH1L, ASPH, ATP1B3, ATP2A2, ATP2B1, ATP2C1, ATP6V1C1, ATXN10, AVL9, B4GALT5, BAG4, BCAS3, BFAR, BIN3, BRD3,
BRD4, BRWD3, BTBD7, CADM2, CALM2, CALR, CAND1, CAPN2, CCAR1, CCDC14, CCDC47, CCM2, CCNJL, CCNYL1, CD99L2, CDC27, CDK19, CDK5RAP2, CDR2, CELSR1, CEMIP2, CENPK, CEP112, CEP85L, CEP95,
CHCHD10, CHD3, CHD4, CHD8, CHD9, CHORDC1, CLASP2, CLCN6, CLIP1, CLU, CMIP, CMTM4, CMTM8, CNKSR3, CNNM2, CNOT10, CNTN1, COL4A2, COL4A4, COLGALT1, COMMD10, COP1, CORO1C, CPEB2, CPPED1,
CPSF6, CREG1, CRIM1, CTNNA1, CTNNAL1, CTSB, DAPK1, DCAF7, DDX5, DEK, DENND4A, DENND5B, DENR, DESI2, DIP2A, DIPK1A, DLGAP4, DNA2, DNAJA1, DNAJB6, DPY19L1, DSCAM, DSPP, DST, DYNC1H1,
DYNC1LI2, EBF1, EEF2, EGFR, EIF3A, EIF3B, EIF3E, EIF4B, EIF4G1, EIF4G2, ELOB, EML6, EMP2, EMSY, ENTREP2, EP400, EPB41, EPB41L4A, EPRS1, EPS15L1, ESYT2, EXTL3, FAM13A, FBXL2, FBXL20,
FBXW11, FGFR4, FHIT, FKBP4, FLNA, FLNB, FLVCR1, FLYWCH1, FNBP4, FOXK1, FOXRED2, FRMD5, FSTL3, FTL, FTO, FUBP1, G3BP1, G3BP2, GAB2, GAPVD1, GBE1, GCLC, GCLM, GCNT2, GGA2,
GLG1, GLIS3, GLYAT, GNE, GNPDA1, GOLGA2, GOLGA3, GOLGB1, GOLPH3L, GPAT3, GPX2, GTF2I, GTF3C1, GTSE1, GXYLT1, HACD1, HDGF, HERC4, HMGA1, HNRNPR, HS6ST1, HSDL2, HSP90AA1, HSP90AB1, HSP90B1,
HSPA1A, HSPA8, HSPB1, HSPD1, HSPH1, HUWE1, IDE, IGF1R, IQCB1, ITCH, ITPRIPL2, JAK1, JARID2, KANSL1L, KIAA0232, KIF21A, KLHL5, KRT18, KRTAP11-1, KSR1, LARP4, LBR, LCORL, LDHB, LGALS12,
LINGO2, LNX1, LRBA, LUZP1, MAGI3, MAP3K11, MAP3K14, MAP3K21, MAP3K9, MAP4, MAP4K5, MAPK1, MARCHF6, MB21D2, MBD5, MDM2, MEGF8, MELTF, METTL16, MICAL3, MKNK2, MMAB, MON2, MPRIP, MRPS27,
MRTFB, MSI2, MTA3, MTIF2, MTREX, MUSK, MYL6, MYLK, MYO10, MYO5A, MYO9A, NAA16, NABP2, NAP1L1, NAPEPLD, NBAS, NCAPD2, NEBL, NEDD4L, NEMF, NOTCH3, NPLOC4, NPRL3, NRG4, NUAK2,
NUCB1, NUMB, NUP153, NUP214, NUP62, OGA, PACS1, PALLD, PALS2, PANK3, PARD3, PARD6B, PARPBP, PAWR, PCBD1, PCDHB16, PDE10A, PDE3A, PDE4D, PDE7A, PDGFD, PDIA3, PDS5A, PHF14, PHLPP1,
PIGL, PLBD2, PLIN3, PLXNB2, PNISR, POFUT3, POLA1, PON2, PPP1R12B, PPP2R1A, PRICKLE2, PRICKLE3, PRKAG2, PRKCA, PRR11, PRRC2C, PRTFDC1, PTGES2, PTPN11, PTPN14, PTPRJ, PTPRM, QKI, R3HCC1L, RAB10,
RAB3GAP2, RACK1, RAP1GAP, RARB, RASAL2, RBBP6, RBFOX3, RBM6, RECQL, REV3L, RHBDD3, RHOT1, RIMKLB, RNF19A, RNF216, ROCK1, ROCK2, RORA, RPL10A, RPL11, RPL12, RPL13A, RPL15, RPL18, RPL18A,
RPL19, RPL23A, RPL27A, RPL29, RPL37A, RPL6, RPL9, RPLP0, RPLP1, RPLP2, RPRD1A, RPS14, RPS17, RPS18, RPS19, RPS20, RPS21, RPS29, RPS5, RPS6, RPS7, RPS8, RPSA, RRP1B, RSL1D1,
RUFY2, SAP130, SBNO1, SEC13, SEC23A, SEC62, SEC63, SEMA3C, SEPTIN7, SETD5, SETX, SFSWAP, SFT2D2, SFTPA2, SIK3, SLC17A5, SLC35E3, SLC38A10, SLC38A6, SLC39A6, SLC3A2, SLC7A5, SLMAP, SNX1, SNX5,
SOS1, SOS2, SPAG9, SPATA17, SPATA7, SPTAN1, SQSTM1, SRBD1, SRGAP1, SRP72, SRPK2, SRRM2, SRSF11, ST3GAL5, STAU1, STIP1, STK24, STRN3, STX7, SUMO2, SUN1, SVIL, SYNE2, SYNJ2, SYNPO,
TACC1, TACC2, TAF15, TAF1D, TANC2, TAPBP, TAX1BP1, TBC1D5, TCEA1, TEAD1, TENT2, TFRC, TGFB2, TKT, TLE1, TLR6, TM4SF20, TMEM164, TNPO1, TNRC6A, TNS3, TOB1, TOB2, TOM1L1, TPR,
TRIM56, TRIML2, TRPC4AP, TSKU, TTC23, TTC3, TTC7A, TXNRD1, UBA52, UBC, UBE2H, UBE2O, UBE2Q1, UBE2R2, UBR5, UBTF, UCHL1, UCK2, USO1, USP47, USP9X, UTY, VAC14, VASH2, VCL,
VEZT, VPS39, VPS41, VPS53, VPS8, VRK2, WDR35, WDR47, WDR72, WWC3, WWP1, XPO1, XRCC4, XRRA1, ZBTB20, ZC3HAV1, ZFAND3, ZFHX3, ZKSCAN1, ZNF133, ZNF609, ZNF782, ZNFX1, ZRANB3, ZSWIM6

Down-regulated or lower (500):
ABCC3 ABTB2 ACACB ACTN1 ACTR2 ADAM10 ADAMTS10 AFF4 AGAP1 AGO2 AGPS AKIRIN1 AKR1B1 AKR1B10 AKR1C3 ALDH1A1 ALDH3A1 AMBRA1 ANAPC5 ANK3 ANKAR ANKFY1 ANKRD11 ANKRD23 ANO10
ANTXR1 ANXA4 AOPEP AP2B1 APP AQR ARFGEF1 ARFGEF2 ARHGAP26 ARHGDIA ARHGEF28 ARL15 ARL4C ASXL1 ATE1 ATG10 ATG7 ATP9A ATXN1 AUH AVPI1 B4GALT1 B4GALT4 BABAM2 BAIAP2L1
BCL2L1 BCR BDP1 BICC1 BICDL1 BIRC6 BLMH BLTP2 BMPR1B BMPR2 BORCS5 BRI3BP CA12 CACNA1D CAMK2G CCDC138 CCDC57 CCDC6 CD44 CDC42BPA CDC42BPB CDC42EP4 CDK12 CEACAM6 CHPT1
CHST11 CIP2A CLASRP CLDN2 CLIP2 CMC1 CMSS1 CNKSR2 CNOT4 CNTNAP3 CNTNAP3B COBLL1 COL5A2 CP CPEB3 CPLX2 CPNE8 CRADD CRTAP CTSD CUX1 CYB5B CYP24A1 CYP2S1 CYRIB
CYSTM1 DCBLD2 DDB1 DDX18 DENND1A DENND1B DGCR2 DHDDS DHRS3 DIAPH2 DIAPH3 DIP2B DKC1 DKK1 DLGAP5 DNAAF9 DNAH14 DNAJC2 DNM1 DOCK5 DPP9 EDN1 EFNA5 EGR1 EHBP1
EIF2S3 EIF4G3 ELF3 ELMO1 EML4 ENO1 ENOX2 EPB41L1 EPC1 EPS8 ERC2 ERRFI1 ETHE1 ETV6 EXOC6B EZR FADS2 FAM107B FAM120A FAM120B FAM168B FARP1 FBXL17 FBXL18 FCGBP
FCHSD2 FGA FGB FGFR1 FGG FN1 FNBP1L FNDC3B FOSL1 FOXN3 FRMD3 FRY FYCO1 GABPB2 GALNT10 GATAD2B GCC2 GDF15 GFPT1 GIGYF2 GLI2 GNAQ GNB1 GNPTAB GON4L
GOSR1 GOT2 GPATCH2L GPATCH8 GPC6 GPCPD1 GRAMD1A GRB14 H1-10 HDGFL3 HEATR5A HIF1A HM13 HNRNPL HSD17B11 HSPG2 ICE2 IER3 IFT43 IGF2BP1 IGSF1 IKBKB IMMP2L INPP4B ITGA3
ITGB1 ITGB4 ITGB5 JMJD1C KAT6B KBTBD2 KCNT2 KHDC4 KIAA0319L KIAA1958 KIF11 KIF18B KIFC3 KLF13 KLF5 KMT2D KPNA4 KRT8 KRT81 KYNU LGR4 LHFPL2 LIMD1 LITAF LOC102724023
LOXL2 LPGAT1 LPP LRMDA LRP10 LRP6 LRRC28 LUC7L3 MACF1 MACROD2 MAML3 MAP1B MAP2K4 MAP3K2 MAP4K3 MAP4K4 MAPKAP1 MCM4 MCPH1 MCTP1 MCU MED13L MGAT5 MGLL MINDY2
MKI67 MLLT10 MLPH MORF4L1 MPG MTHFD1L MTUS1 MUC5B MYADM MYDGF MYO18A MYO19 MYO1D MYO1E MYO5C NACA NCEH1 NCOA2 NCOA3 NCOR1 NEDD4 NEDD9 NF1 NFAT5 NFIA
NFKB1 NHP2 NHSL1 NIBAN2 NNMT NPAS2 NPTN NR2C2 NR3C1 NR4A1 NRF1 NRG1 NRP1 NUCKS1 NUFIP2 NUP93 OSBPL10 OSGIN2 P3H4 P4HB PAFAH1B1 PAIP2 PAQR5 PARD3B PARG
PBX1 PCED1B PCLO PDE1C PDE4B PDLIM5 PDZD8 PEX14 PHACTR4 PHF20 PHF20L1 PHGDH PHKB PIAS1 PIGN PITPNA PKM PLA2G4A PLCB4 PLCH1 PLEC PLEKHA5 PLEKHH2 PLXNA2 PM20D1
POC1B POTEF PPP1R21 PPP4R3A PPP6R2 PPP6R3 PRC1 PRG2 PRKCE PRKCSH PRKD2 PRKD3 PRKDC PRPF3 PRPF8 PSMD12 PTBP3 PTEN PTGS2 PTMA PTMS PTPN12 PTPRG PUM2 QSER1
RAB3GAP1 RAI14 RALGAPA2 RANBP10 RAP1B RAPH1 RBBP8 RBM15 RBM33 RBM41 RBM5 RBMS1 RC3H2 RERE RHPN2 RICTOR RIN2 RIOK3 RNF13 RNF149 RNF213 RPN2 RREB1 RTN3 RTN4
RTTN SAMD8 SBF2 SCD SCN8A SELENOI SEPTIN6 SEPTIN9 SERINC5 SERPINE1 SESTD1 SETD1B SF3B1 SGCD SGO2 SGPP1 SH3PXD2A SH3RF2 SHANK2 SHLD1 SHLD2 SIPA1L3 SKIL SLC12A2 SLC1A5
SLC22A3 SLC23A1 SLC25A16 SLC25A2 SLC25A37 SLC35F3 SLC38A1 SLC38A2 SLC39A11 SLC39A14 SLC4A7 SLPI SMAD2 SMC3 SMOC1 SNRNP200 SNRNP70 SPECC1 SPPL2A SPRED1 SPRED2 SPTBN1 SREBF1 SREBF2 SSH2
STX1A SYAP1 SYT1 TAF1B TANC1 TANGO6 TAOK3 TARS1 TBC1D8 TCF12 TCF7L2 TFPI TGOLN2 THADA THSD4 THSD7A TLK1 TLN2 TM9SF3 TMC5 TMEM117 TMPO TMTC2 TNFRSF10B TNFSF15
TNPO2 TNRC18 TOP1 TPCN1 TPI1 TPM1 TPM3 TPM4 TPX2 TRIM9 TRIO TSPAN14 TSPAN15 TTC28 TTC6 TUBB4B TUFM TXN2 UACA UBASH3B UBL4A UBR4 USP32 USP36 USP53
VASP VCAN VMP1 VPS13A VPS35L WAPL WDPCP WWOX WWP2 WWTR1 XRCC5 XXYLT1 YAP1 YWHAE YWHAQ YWHAZ YY1 ZDHHC17 ZFP36L1 ZFYVE9 ZNF217 ZNF281 ZSCAN5A ZSWIM5 ZZZ3

Set: A549 LUMINESPIB 10UM 24H
